Organism: Mus musculus
Source: Enrichr library TF Perturbations Followed by Expression
Set type: genes differentially expressed after knockdown, knockout, mutation or overexpression of the named gene
Resource: http://www.ncbi.nlm.nih.gov/geo/

Up-regulated or higher (248):
Nsa2, Bud31, Ighm, Cdca7, Abcc3, Ppp2r5a, Zbtb20, S100a11, Ly6e, Acaa2, Btf3l4, Id1, App, Dynll1, Rps11, Thy1, Ctdsp2, Fbl, Rpl28, Mypop, Tcf7, Pold3, Manf, Snu13, Ssrp1,
Ppp2r2b, Lsp1, Srgn, Exosc4, Wdr1, Ran, Adipor2, Rpl34, Ptp4a1, Fzd1, Ubb, Eif3b, Cxcl14, Rpl21, Bcat1, Ube2s, Paip2, Trim28, Rack1, G3bp1, Rpl27a, Wnk1, B3galt2, Serpine2, Matn2,
Cox7b, Maged1, Bax, Smad4, Rpl8, Col6a2, Ppp1r18, Mbd3, Alad, Pabpc1, Fam171a1, ADH1A, Nrp1, Ccnd1, Anp32b, Rsrp1, Rps19, Ranbp9, Gpr50, Krt36, Atox1, Psd, Cdk4, Srrt, Rps7,
Vamp5, Epn1, Tnpo3, Ddx39b, Pfn1, Pltp, Mxd4, H2ac6, Gnb1, Tpt1, Mat2b, Plat, Arl4c, Rbbp4, Pla2g12a, Igfbp4, Sf3a2, Fbln1, Htra1, Rtl6, Bcap31, Snrpb, Mag, Rpl13, Sp1,
Srsf2, Erh, Rnf10, Tkt, Slc25a19, Myo1c, Ggnbp1, Rpl22l1, Arl5a, Gnai2, Yap1, Prnp, Id3, Cfl1, Rps5, Rps6, Pygo2, Rarres2, Csad, Ltbr, Hspa5, Elob, Eef1d, Xist, Rrbp1,
Tpi1, Adipoq, Dnpep, Dlx6, Gaa, Ctnnd2, Gm2a, Timp3, Ptpn13, Kdelr1, Igfbp6, Rpl36, Pcna, Thbs1, Hspa8, Col18a1, Klf4, Tbxa2r, Nfs1, Tmod3, Eef2, Mtfr1l, Ski, Emp1, Tmed10,
Anpep, Hadh, Arl6ip1, Rps17, Cfd, Zfp36l1, Txndc5, Slc12a2, Top1, Mmp14, Syngr2, Nipsnap2, Lbp, Med27, Adck1, C3, Stmn1, Pak4, Gas6, Nrep, Tmsb10, Tuba1c, Ttc3, Cyp2e1, Ubc,
Ubtf, Nhp2, Sptssa, Pnrc2, Klhl21, Hsph1, Pnrc1, Cdh16, Nbl1, Dio2, Septin7, Retn, Mcm5, Plin2, Tuba1a, Efnb2, Aldh1a1, Jchain, Ndufs6, Rps10, Ier2, Rpl23a, Hp, Gja1, Rpl18,
Igkc, Basp1, H2az1, Fkbp4, Ergic1, Slc25a17, Ahnak, Rpl5, Ywhaq, Plac8, Snx3, F11r, Mgp, Laptm4a, Ifi27, Rhob, Atp5f1e, Ptges3, Ech1, Twist2, Elovl1, Pwp1, Msx2, Prom1, B4galt3,
Josd2, Serping1, Mrpl24, Smndc1, H2af-ps2, Cln6, Gjb2, Ldha, Hsp90b1, Gas5, U2af2, Nfe2l1, Nherf1, Tuba1b, Dxo, Sdhd, Myl12b, Gar1, Itm2c, Arpc4, Ifitm3, Nop10, Tagln2

Down-regulated or lower (290):
Phkg2, Fkbp5, Ogn, Myh11, Cd74, Atp6v1d, Cldn3, Actg2, Plk3, Tgif2, Actr3, Itgb4, Nudt19, Pex11a, Tcf4, Des, Rpl41, Actn1, Ndufb11, Dnaaf10, Col1a1, Rbm38, Alas1, Gstm2, Npnt,
Hdc, Mknk1, MARC2, Selenof, Sun2, Acta1, Serinc3, Cfh, Tfcp2l1, Lta4h, Ccdc80, Rpl7, Rgs2, Eif4a2, Lep, Rnf38, Col9a2, Caprin2, Hspa1b, Rragc, Hnrnpll, Pdcd5, Egln2, H3f3b, Ndufb5,
Rbm3, Trim11, Sun1, Cebpd, Slc25a4, Vps28, Lrp2, Ybx1, Lmo4, Atp1a1, Cited2, Ciita, Cript, Pcbp1, Eif1, Rplp0, Slc39a4, Stx12, Gstm1, Marchf6, Atp6v1a, Glrb, Tubb4a, Cdc42se2, Csde1,
Rnf167, Asns, Rgs3, Gnb4, Pcp4, Cnn3, Gstm3, Med24, Cd9, Kcnk1, Krt19, Isoc1, Nup188, SULT1D1P, Arpc3, NR1I4, Atraid, Sumo3, Tpm1, Ppl, S100g, Hspa1a, MT2A, Pptc7, Inpp5a,
Dhx40, Sncg, Galm, Fasn, Shisa5, Wdr77, S100a6, Hk1, Rps24, Rpl3, Kctd12, Pcbp2, Col6a3, Actn4, Egln1, Slc25a48, Zbtb16, CLCA3P, Fkbp1a, Calb1, Sparc, Ddah2, Cltc, Wfdc2, Cyb5r3,
Llgl2, Ccn2, Bgn, Igfbp3, Sprr2g, Eif3c, Rbbp7, Rps26, Ap2b1, Park7, Nab1, Cfhr1, Foxo3, Hnrnpdl, Pnpla2, Ptgis, Xpnpep1, Sprr2f, Chchd10, Pcgf2, Ptk2b, Aqp2, Cmbl, Nars1, Atf5,
Rasd1, Ccnd3, Txnip, Tnfrsf21, Igf2r, Lum, Mdp1, Cog6, Rpl37a, Ptp4a2, Sesn1, Reck, Tgfbi, Ivns1abp, Rps27a, Sat1, Fxyd3, Id2, Snx2, Grb2, Klf10, Wbp2, Krtap5-1, Wbp1l, Hopx,
Arhgdia, Pla2g10, Cndp2, Ctsd, Smpdl3a, Adrm1, Irf9, Ralbp1, Pdzk1ip1, Lrrfip2, Gata2, Cap1, Mt3, Tagln, Gsto1, Creb3l1, Ckb, Ralgps2, Sparcl1, Actg1, Col15a1, Col1a2, Nr1d2, Prkar1a, Myadm,
Laptm4b, Pde7a, Myd88, Tm9sf1, Rpl7a, B2m, Cd14, Ramp1, Cant1, Cd99, Ltf, Jak2, Atp5f1c, Surf1, Sec23b, Nckap1, Gstt2, Hnrnpd, Arpc5, Hnrnpl, Itgb1, Itpk1, Ltbp4, Tmem165, Itm2b,
Npl, Tuba8, Pcolce, Ezh1, Col6a1, Tnfrsf4, Cirbp, Sfrp2, Plp2, Mpp1, B4galt1, Sec16a, Nrip1, Cldn4, H1f2, Arl2bp, F3, Clic4, Gdpd3, Cd81, Polr2k, Ptma, Angptl2, Hif1a, Hpd,
Lgals1, Ddit4, Rps2, Dazap2, Tsnax, Msx1, Itih5, Sypl1, Mylk, Zfand6, Sstr4, Gsn, Col4a2, Gabarap, Acta2, Osbpl5, Irf6, Igf1r, Rnasek, Pgrmc1, Aqp1, Cd24a, Tsku, Rpl6, Acot7,
Fnta, Rras, Per1, Kcnj8, Zfand5, Gnb2, Plgrkt, Comt, H3f3a, Ptger4, Cdo1, Aldh7a1, Sox17, Rbp4, Npm1

Set: PGR KO MOUSE GSE39920 CREEDSID GENE 3078
Study: GSE39920
